Organism: Homo sapiens
Source: Enrichr library L1000 Kinase and GPCR Perturbations
Set type: genes differentially expressed after knockdown, knockout, mutation or overexpression of the named gene
Resource: https://clue.io/

Up-regulated or higher (300):
ABCC8, ADAMTS6, ADAMTSL2, ADRA1A, ALPP, ANKMY1, ANKRD53, APBA3, APOOL, ARFGEF2, ARHGAP1, ARSD, ASH1L, ATP2B3, AVPR1A, AVPR2, B3GALT4, BICDL1, BLCAP, BTN2A3P, BTRC, C13ORF41, C3orf36, C5AR2, C6orf47,
CACNG5, CADPS, CALCOCO1, CCDC22, CDADC1, CDH3, CDH9, CDK20, CEP162, CEP164, CFAP410, CFAP44, CHN2, CHPF2, CHRNA4, CLCN7, CLN3, CNGB1, COPS2, COQ4, CROCCP3, CTAGE11P, CTNS, CYTH4, DAPK2,
DBF4B, DENND6B, DHDDS, DLGAP2, DLGAP4, DNASE2, DYRK1B, EEF1A1, EFNA2, EPCAM, EPHA3, EPHB1, ERICH1, ESRRA, EXOC7, FAM174C, FAM32A, FARSA, FASLG, FBXL8, FBXW10B, FBXW4, FCN2, FETUB, FGF18,
FOXO4, FUT5, GFM1, GFRA2, GIPR, GLYR1, GOLGA8G, GOLGB1, GON4L, GOSR2, GPR162, GPR37L1, GPR68, GRM1, GRN, GSC2, GTF2F1, GTF2H1, GTF3C5, H2BC11, H2BC21, HAB1, HCN2, HLA-DRB4, HMGCL,
HOMER2, HTR7, IDUA, IFNA1, IFNA2, IKBKB, IL13RA1, IL1B, INO80D, IQSEC2, IQSEC3, ITGBL1, IZUMO4, JAK3, JHY, KCNA4, KDM3A, KDM4C, KIFC3, KLF17P1, KLHL35, KRT12, L3MBTL1, LFNG, LOC100130741,
LOC220077, LOC257152, MAGEB3, MAMLD1, MAPK11, MAPK8IP3, MBD1, MBD2, MC3R, MEGF6, MGAT1, MGAT3, MKRN7P, MPPED1, MROH9, MSH4, MSI1, MVP, MYCL, MYF5, MYH15, MYL9, N4BP2L1, NAGLU, NCOA3,
NDUFAF5, NEU2, NFKB2, NMT1, NPFF, NPY4R, NR2E3, NRIP2, NRP1, NRTN, NTAN1, NXPH4, OCLM, OCM2, OMP, OR11A1, OR2F1, OR3A2, OR3A3, OR7E14P, OSBPL7, OSTF1, P2RX3, PAK1, PAPOLB,
PARD6A, PBXIP1, PCDH11X, PCDHA2, PCDHGA11, PCDHGB6, PDCD4, PDCD6, PDZD7, PEX11B, PGLS, PGPEP1, PHEX, PIN1P1, PKD1, PKDREJ, PLA2R1, PLOD3, PNMT, POU6F1, PPAN, PQBP1, PRAF2, PRDM9, PRKCSH,
PROSER1, PRX, RAB40A, RABEP2, RAD51D, RAI1, RAP1GAP, RAPSN, RBM26, RECQL5, RGS11, RNF17, RNF40, RPL23A, RPL37, RPL41, RPL7, RPS18, RPS23, RPS6, RRP12, RUBCN, S100A13, SAA3P, SCN2B,
SERGEF, SIGLEC8, SKP2, SLC12A4, SLC19A4P, SLC22A17, SLC24A1, SLC2A4, SLC9A2, SLC9A3, SLITRK2, SMG7-AS1, SMIM2, SP100, SPATA6L, SPSB3, SSH3, SSTR5, ST6GALNAC2, SUGP1, SURF2, SYF2, SYK, SYN3, TAOK2,
TBX1, TBX2, TCL6, TFE3, THRA, THRAP3, THTPA, TLN2, TMEM209, TMEM62, TMPRSS5, TMSB4Y, TNK2, TNR, TONSL, TP53AIP1, TP73, TPP1, TRADD, TRBV10-2, TRGV5, TRIM3, TRIM62, TSC2, TSGA10,
TTLL3, TTPAL, UBE4B, UBXN1, UCN, UGGT2, UTP14C, VENTXP1, VPS41, WDR45, WHR1, ZFTRAF1, ZFYVE26, ZIC4, ZMIZ2, ZMYM6, ZNF174, ZNF205-AS1, ZNF221, ZNF224, ZNF358, ZNF696, ZNF81, ZPR1, ZSWIM8

Down-regulated or lower (300):
TIMP1, MC5R, URB1, ATXN3, DAB1, TBL1Y, EYA3, SNAP25, DNM1, DHX29, EIF4EBP1, PITPNB, MAP7D3, ADRA1B, ZNF335, SLC24A2, RPL32, ZNF8, KCNV2, PLIN2, SNTB2, NBL1, HLA-A, INSIG1, TRPM3,
MLLT10, CYP2C19, PITPNC1, BNIP1, HFE, SMAD9, PRKD2, NFKBIB, FOXE3, GPR85, DCHS2, SMARCC1, NUP88, TFDP3, SLC19A1, OTUD4, ADCY3, SZRD1, PTPN12, LIME1, LINC01558, DICER1, BTG4, HS3ST3B1, BPY2,
GCGR, RDH8, TUBGCP5, PPP2R1B, TOP3A, BCO1, ATP6V0A2, POLDIP3, KLHL29, PRKCG, PGAP4, SLC25A16, ARHGEF16, AAK1, FAM66D, ZNF675, ZBED4, COTL1, ANAPC1, OPN3, AMELY, PCDHGC3, BUB1, POLD1, GTPBP1,
UBE3A, CSE1L, KIF25, TSKU, GP5, ARR3, CNOT9, SLC14A2, RAD54L, NCKIPSD, CDY1, BTNL2, FBXO22, HSPA8, PGRMC1, PTPRM, OR52A1, FRMD8, IRS4, PDE11A, AURKA, MORC1, CSNK2A1, RPS2P45, HMGB1,
DTYMK, DAZAP1, RRP1B, ABI2, RPL13P5, ITSN1, GART, ZFY, KIF15, SYNGR1, LAMA1, TAF4, LARP4B, IPO7, SCARB1, ATP11A, MCM3AP, UBA7, NCR1, OR1D2, SUZ12, RCVRN, SIGLEC7, CNGB3, CTCF,
MCHR1, RPS2, EXOSC4, NOCT, KCNG1, POLR2I, PIDD1, GNA11, ONECUT1, BIRC5, TFIP11, PBRM1, GTSE1, RPLP2, SLC5A4, NR6A1, CDX4, JPT2, ANKRD40, TAL1, FOSL1, CDK1, RBBP7, DDX51, FAM76A,
ELP6, RAD21L1, TTLL12, RBMS2, PRKAG2, TUBG1, RHEB, KCNK13, GCNT2, GPATCH1, VLDLR, NKRF, DYRK1A, THOC5, CHAF1A, HUWE1, TNK1, CCT8L2, TSC22D2, GYS1, KIR3DX1, LOC647070, TCP10L3, ZNF614, IARS2,
CDC7, KRT84, KIF2A, FRMD4B, GUCA1B, NUDT7, ATAD5, XRCC6, CFAP43, EIF4EBP2, THUMPD1, SOCS7, GRK6, NEUROD4, CABP5, RUNX2, RPL21, NUP205, PKMYT1, STX10, NUP93, PRY, PCDHB1, RIF1, IL18RAP,
JMJD6, NOP14-AS1, FAM182B, CHRNB4, PPARD, PDE8A, POLR2C, KIR2DL1, SPN, IQCB1, PHC3, PRAMEF11, ANGPT4, FAM234B, CHML, APOM, ARID3B, NR2F6, CAPN1, LENEP, CYP2B6, KDM4D, MT2A, CTNNA3, NFKBIA,
CAMTA1, PPARA, LY6G6E, NUP188, CACNA1B, OPRM1, TRPC3, RASSF8, TIMELESS, ANKRD27, KLHDC8A, SLC17A2, ZNF484, RPL5, BID, NCAPH2, ANP32CP, SEC61A1, SLC16A3, POLE, RPS5, IL12B, NPY6RP, USP2, MIER2,
ARL3, NF2, DIAPH1, MCM10, BRAF, SPTLC3, ITGA9, WDR4, TUB, OR10J1, KRT35, CHAF1B, TEAD1, MAS1, FANCA, AKIRIN2-AS1, CACTIN, CPS1-IT1, PVR, SLC39A9, MAPK8, OR10C1, ARMC8, RAD51, GEMIN2,
CDKL5, GNAS, TMF1, ZNF287, HMGXB4, ERCC4, PCNA, PXN, PSME4, STAMBPL1, MYT1L, TCP10L, MARCHF5, APOL5, NOVA1, ITCH, AASDHPPT, CENPA, PDPR, REG1CP, FGF23, GABPA, CBR1, SLC35B1, SNRK

Gene list: MAPK8 knockdown 96h A375
